Sonidegib_A-427
Homo sapiens, Harmonizome dataset Tahoe Therapeutics Tahoe 100M Perturbation Atlas

Sonidegib perturbation in A-427 cell line (Tahoe Therapeutics)

Set type: drug perturbation
Association: gene-drug perturbation associations by differential expression of gene following drug perturbation
Measurement: gene expression by RNA-seq

Increased expression (100):
- HSP90AB1 (heat shock protein 90 alpha family class B member 1)
- EEF2 (eukaryotic translation elongation factor 2)
- AREG (amphiregulin)
- GAPDH (glyceraldehyde-3-phosphate dehydrogenase)
- TENM3 (teneurin transmembrane protein 3)
- RPL3 (ribosomal protein L3)
- CRISPLD1 (cysteine rich secretory protein LCCL domain containing 1)
- ROBO2 (roundabout guidance receptor 2)
- CPOX (coproporphyrinogen oxidase)
- SLC2A3 (solute carrier family 2 member 3)
- POLR2A (RNA polymerase II subunit A)
- ERBB4 (erb-b2 receptor tyrosine kinase 4)
- ANXA1 (annexin A1)
- PABPC1 (poly(A) binding protein cytoplasmic 1)
- LOC112694756 (uncharaterized LOC112694756)
- EGLN1 (egl-9 family hypoxia inducible factor 1)
- RPS12 (ribosomal protein S12)
- NACA (nascent polypeptide associated complex subunit alpha)
- DST (dystonin)
- EPHA6 (EPH receptor A6)
- CALR (calreticulin)
- PPIA (peptidylprolyl isomerase A)
- RPS3 (ribosomal protein S3)
- ZNF292 (zinc finger protein 292)
- CCT7 (chaperonin containing TCP1 subunit 7)
- PDK4 (pyruvate dehydrogenase kinase 4)
- MGAT4C (MGAT4 family member C)
- MED13L (mediator complex subunit 13L)
- EZR (ezrin)
- FXR1 (FMR1 autosomal homolog 1)
- EEF1G (eukaryotic translation elongation factor 1 gamma)
- HNRNPH1 (heterogeneous nuclear ribonucleoprotein H1)
- RPL19 (ribosomal protein L19)
- SNCA (synuclein alpha)
- EEF1A1 (eukaryotic translation elongation factor 1 alpha 1)
- ATP11A (ATPase phospholipid transporting 11A)
- DYNC1H1 (dynein cytoplasmic 1 heavy chain 1)
- SET (SET nuclear proto-oncogene)
- LRBA (LPS responsive beige-like anchor protein)
- TXNRD1 (thioredoxin reductase 1)
- ARHGAP12 (Rho GTPase activating protein 12)
- USP34 (ubiquitin specific peptidase 34)
- CDK6 (cyclin dependent kinase 6)
- ARRDC3 (arrestin domain containing 3)
- ZBTB20 (zinc finger and BTB domain containing 20)
- HERC4 (HECT and RLD domain containing E3 ubiquitin protein ligase 4)
- CXADR (CXADR cell adhesion molecule)
- BRD2 (bromodomain containing 2)
- RHOA (ras homolog family member A)
- MBD5 (methyl-CpG binding domain protein 5)
- RPL5 (ribosomal protein L5)
- PIK3CA (phosphatidylinositol-4,5-bisphosphate 3-kinase catalytic subunit alpha)
- HIVEP2 (HIVEP zinc finger 2)
- GNAI1 (G protein subunit alpha i1)
- TPM3 (tropomyosin 3)
- SPTBN1 (spectrin beta, non-erythrocytic 1)
- MYH9 (myosin heavy chain 9)
- ETNK1 (ethanolamine kinase 1)
- H1-4 (H1.4 linker histone, cluster member)
- RAB6A (RAB6A, member RAS oncogene family)
- NRXN3 (neurexin 3)
- MPG (N-methylpurine DNA glycosylase)
- HSPA8 (heat shock protein family A (Hsp70) member 8)
- PDGFC (platelet derived growth factor C)
- P4HA1 (prolyl 4-hydroxylase subunit alpha 1)
- AP2M1 (adaptor related protein complex 2 subunit mu 1)
- FLNA (filamin A)
- SETD5 (SET domain containing 5)
- PTMS (parathymosin)
- NPM1 (nucleophosmin 1)
- TIPARP (TCDD inducible poly(ADP-ribose) polymerase)
- EPHA5 (EPH receptor A5)
- RPL8 (ribosomal protein L8)
- PKM (pyruvate kinase M1/2)
- LRRTM4 (leucine rich repeat transmembrane neuronal 4)
- SLC38A2 (solute carrier family 38 member 2)
- NCKAP1 (NCK associated protein 1)
- RPL7A (ribosomal protein L7a)
- HSP90B1 (heat shock protein 90 beta family member 1)
- PHF21A (PHD finger protein 21A)
- EIF3A (eukaryotic translation initiation factor 3 subunit A)
- VPS72 (vacuolar protein sorting 72 homolog)
- PDIA6 (protein disulfide isomerase family A member 6)
- SMYD3 (SET and MYND domain containing 3)
- YEATS2 (YEATS domain containing 2)
- DKK1 (dickkopf Wnt signaling pathway inhibitor 1)
- UBR4 (ubiquitin protein ligase E3 component n-recognin 4)
- ARL15 (ARF like GTPase 15)
- THOC1 (THO complex subunit 1)
- KTN1 (kinectin 1)
- PHC3 (polyhomeotic homolog 3)
- SRRM2 (serine/arginine repetitive matrix 2)
- TBC1D5 (TBC1 domain family member 5)
- TAF15 (TATA-box binding protein associated factor 15)
- EXOC6B (exocyst complex component 6B)
- CAMKMT (calmodulin-lysine N-methyltransferase)
- HUWE1 (HECT, UBA and WWE domain containing E3 ubiquitin protein ligase 1)
- DNAJC5 (DnaJ heat shock protein family (Hsp40) member C5)
- PSMD2 (proteasome 26S subunit ubiquitin receptor, non-ATPase 2)
- HDAC9 (histone deacetylase 9)

Decreased expression (100):
TMSB10, SCD, RPL35A, ACTG1, SMURF2, MYL12B, SEMA3A, RAB7A, NLGN1, EGR1, HMGA2, IFIH1, HMGA1, BCHE, SMC4, CUBN, KPNB1, ZNF804A, PCDH7, RASAL2, MMP12, TPT1, EHBP1, PTMA, RPLP1,
MAP1B, CENPF, SRGAP1, JMJD1C, PITPNC1, RPL34, RPS24, TPM4, RPS21, TAS2R14, NHSL1, ASPH, SLC38A1, CALM2, PDE4D, BIRC3, NAV3, DCBLD2, NABP1, EDARADD, STARD4, VDAC1, TUBA1C, NUCKS1, TM4SF1,
LRPPRC, CLDN1, NAP1L1, KCNQ5, TMEM41B, HMGB1, CMSS1, SLC7A11, TOP2A, KRR1, GNAS, SERPINB2, LOC102724023, MTAP, KIF18B, UBE2E2, ATF4, ARL6IP1, AKAP12, MAP4, SGO2, RPS6, DIAPH3, FUS, EIF4G3,
MAP1LC3B, SETX, MKI67, CNRIP1, TPX2, GNB1, ASPM, CBX3, CDV3, PARK7, CENPE, YWHAB, ITGA2, CALM1, RPL9, SCLT1, RPS14, HNRNPD, CCT6A, RIMS2, ANKRD28, IMMT, TUBB, TMEM123, HNRNPC
